Set: BRD-K37687095_AZD-8330_BT20_24_h_0.37_um
Species: Homo sapiens
Database: Harmonizome dataset LINCS L1000 CMAP Signatures of Differentially Expressed Genes for Small Molecules
Set type: small molecule perturbation
Association: gene-small molecule associations by differential expression of gene following small molecule perturbation
Measurement: gene expression by L1000 assay

Increased expression (39):
1060P11.3, ABHD4, BTG2, CD177, CLDN3, CLU, CXCL10, CXCL14, DHCR24, FCGBP, FKBP11, GCH1, GJA1, HBB, HMGCS1, HMOX1, ID3, IGFBP5, IGL, IL32, KDM5B, KRT19, KRT4, LCN2, MOXD1,
MUC2, MVP, NDRG1, PLAAT4, PRKCD, RAB31, RGS1, SERPINA1, SOX2, SRGN, TFPI2, THAP11, TRIM22, TSC22D3

Decreased expression (20):
- ARL4C (ARF like GTPase 4C)
- CTNNAL1 (catenin alpha like 1)
- DCN (decorin)
- EIF5A (eukaryotic translation initiation factor 5A)
- EREG (epiregulin)
- ETV5 (ETS variant transcription factor 5)
- FOSL1 (FOS like 1, AP-1 transcription factor subunit)
- IPO5 (importin 5)
- ITGB5 (integrin subunit beta 5)
- SEPTIN11 (septin 11)
- SLC43A3 (solute carrier family 43 member 3)
- SLCO4A1 (solute carrier organic anion transporter family member 4A1)
- SPRED2 (sprouty related EVH1 domain containing 2)
- SPRY2 (sprouty RTK signaling antagonist 2)
- TIMP1 (TIMP metallopeptidase inhibitor 1)
- TM4SF1 (transmembrane 4 L six family member 1)
- TRAPPC3 (trafficking protein particle complex subunit 3)
- TRIP6 (thyroid hormone receptor interactor 6)
- TUBB2A (tubulin beta 2A class IIa)
- UGT2B28 (UDP glucuronosyltransferase family 2 member B28)
